Organism: Homo sapiens
Source: CM4AI KOLF21J CRISPRi Gene Perturbation Atlas, Harmonizome

Up-regulated genes (241):
TMPRSS12, PPIL1, SPATA6, PTP4A1, GRAPL, EFCAB12, AADACL4, ATP13A4, C8orf89, TEC, NAA16, CXCL13, HSPA2, SDR16C5, S100B, NOBOX, LRRC38, LRRC71, ADAMTSL5, NMBR, TTC36, ORM1, HRG, MAP3K7CL, TMPRSS9,
TBC1D3L, PLGLB2, LRRC63, OR10AG1, OOSP1, OR2D2, ST18, CFAP157, CFAP206, RAB7B, NPHS2, COX7A1, CFAP184, HEPACAM2, CCNB3, MAB21L3, PAK3, EXOSC4, R3HDML, SMIM35, TMC3, WFDC6, PDYN, TMEM233, TTLL2,
GALR2, CTXN2, MRPS21, ZNF839, MYOT, LRRC74B, TKTL1, ZC3H11D, ENTHD1, SPATA17, GRXCR2, CEACAM20, VPS13C, OS9, UTS2R, ANKRD30B, SNTN, NR1H4, RASSF6, GPBAR1, OR52P1, ZNF492, RPAP2, FAM219B, PGR,
SH2D6, DNAAF2, METTL24, POTEF, CCDC154, IL15, INMT, SSBP2, PRSS33, ESPNL, COL22A1, STEAP4, FCRLB, DERPC, GOLGA6B, ICAM2, CGB3, DACH2, SS18L1, LYN, SELE, TGM3, FGFBP1, VGF, TAS1R3,
MRPL2, TNFRSF13B, H3C14, STX11, FGF21, SLC23A3, PDIA2, ARMH2, SMC5, CORO1A, ZNF133, FBXO42, MAPK8IP3, ATP6V0E2, FOXR1, IL12RB1, PIGBOS1, GABRR3, NFKBID, TRPM5, LONP2, CLPS, GPR55, UMODL1, PENK,
ERLN, LRRK2, SPON1, ATF3, KCNMB3, KCNA7, TCF23, ATP6V1E1, ATP1B2, CLEC7A, H3C8, DUSP15, CD8B2, CFAP65, BCAT1, PAPPA2, IAH1, FNDC1, EFCAB9, MORF4L1, CBLN2, UBR2, PCDHGB5, ADH6, LAMB3,
DKK3, GCGR, STAB2, ITGAD, NMUR2, IMPG2, LRRN4CL, CHP2, UNC13C, KLHL41, TRPV6, EDAR, DCST2, ANXA13, GBA2, UTS2B, SNAI2, MAN1A1, SERPINA5, EMILIN3, RSAD2, POU2F3, KLHL33, GALNTL5, MAL,
CLDN5, TRIM5, TAS2R5, SLC26A1, FOXJ1, DNAH8, AFM, NUDT2, PDE7B, ECM1, NKX2-5, LPA, KLK14, OLIG3, CCL26, PNMA6F, CHRDL2, KCNK4, DRC11, CAMK2B, ZBED6, SHISA3, EIF4E1B, WBP2NL, SP5,
TBC1D28, TMEM40, GRIN1, CCDC179, DAW1, BARHL2, OVGP1, FBXW4, KRT78, SLC10A6, SQOR, ABCG8, ADGRF5, CLEC4A, EPDR1, TMEM176A, TTLL10, POU4F3, CDK4, DLK1, CCN6, SMKR1, EDDM3A, DIRAS2, PIP,
SURF1, P2RX2, WNT8B, WWP1, CHRNG, HLA-DPA1, LMO3, MRLN, WFDC9, GMNC, ZSCAN10, LINGO2, PGAM4, PCDHB6, ABCB11, FBXL19

Silenced gene: TRPM7
